# Trim9-Mediated Neuroinflammation Neuroprotection Stroke GSE114652 1

Organism: Mus musculus
Source: Enrichr library RNAseq Automatic GEO Signatures Mouse
Set type: genes differentially expressed between conditions of a GEO RNA-seq study

Up-regulated or higher (250):
Npcd, Gm5766, Hexb, Rpl35, Gm6089, CAAA01147332.1, Pmaip1, Emp1, Basp1, Bahd1, Tgm2, Atf3, Nrp2, Gm28374, Hspa4, Sphk1, Tpm4, Tnf, Kcnmb4, Dusp14, Gm9790, Ppp1r15a, Gdpd5, Osgin2, Tdg,
Fhl2, Odc1, Egr4, Map3k1, Actn4, Zfp703, 9230104M06Rik, Maff, Nab2, Ccn1, Kcnk12, Sertad1, Rasgef1c, Bdkrb2, Hmgcr, Ier3, Trim9, Ccn4, Tmem252, Ap4m1, Tor1aip1, Hspa1b, Gm15515, Zdbf2, Tac1,
Rpl15-ps3, Sorcs3, Pin1, Ccl4, Kcnj4, Ier2, Phkg1, A930035D04Rik, Gadd45g, Trim35, Cd14, Tyro3, Klhl29, Ccl2, Rpe65, Plaur, Ndst4, Vps37b, Ntrk1, Gm13889, Prss3l, Ier5, Idi1-ps1, Lsm11, Rps3a3,
Oasl1, Gm10645, Brpf1, Cnnm4, Vipr1, Cebpb, Myh9, Gnaz, Rgs2, St8sia5, Cebpd, Zfp36, Mc1r, Hspa1a, Tcf7l1, Irf2bpl, Acta2, Gm9761, Ubc, Mmrn2, Iigp1, Slc7a5, Tpm1, Spring1, Cdh5,
Ptpn1, Pdgfb, Chac1, Sgsm1, Flnc, Jsrp1, Prr15, Gm14388, Vgf, Pcdh1, Slfn5, Gbp3, Adamts1, Zmiz1, Wfs1, Chpt1, Fam110d, H2af-ps2, Bcor, Esam, Rai1, Foxo6, Hs3st2, Klf10, Sstr2,
Atf4, Sowahb, Csrnp1, Gmeb2, Gm4735, Doc2a, Arid5a, Gm5884, Tpt1-ps3, Lingo1, Helz2, Lars2, Mpeg1, Gse1, Cxadr, Hbegf, Rbm46, Col4a1, Hmgb2, Thg1l, Tmem198, Hmgcs1, Mark1, Arc, Fos,
Rpl30-ps10, Rasip1, Eva1c, Etv3, Gm29094, mt-Co2, Npas4, Gm43580, Hnrnpa0, Btg3, Arid3c, Stk40, Tchh, Gm26558, Adgre1, Nrf1, Mtcl2, Ptgs2, Mocs3, Siral2, Gadd45b, Tagln, Strip2, Sbno2, Hsph1,
Tnfrsf26, Rtn4rl2, Relb, Otud7a, Il33, Efcab6, Slc30a1, Myh11, Hspa5, Pmepa1, Fosl2, Zyx, Crip2, H3f3b, Socs3, Vhl, Junb, Tle3, Il4ra, Rheb, Cd74, Pde6a, Rps12l1, Hspb1, Gem,
Egr1, mt-Atp8, Midn, Bcl3, Gm7335, Oga, Nptx2, Lrrc32, Ccl21b, Coq10b, Rps3a2, Ifrd1, Bsn, Lipg, Adamts8, Lmna, Igsf3, Bdnf, 9030612E09Rik, Trim16, Kcnf1, Mt2, Rgs1, Gm11225, C130074G19Rik,
Dnajb1, Myo1d, Smndc1, Jun, Scube1, 5031410I06Rik, Pdyn, C1ql3, Efhd2, Adnp, Podxl, Cdkn1a, Zcchc14, HIST1H2AP, Slc10a6, Hspa8, Tamalin, N4bp3, Dusp6, Csnk2a1-ps3, Myl9, Kcnip3, Stc2, Gm14117, Pabpc4

Down-regulated or lower (250):
2210017I01Rik, 4930519F16Rik, Abhd12b, AC168977.1, Ace, Acnat1, Adamts2, Adat1, Ahcyl, Aire, Alas2, Aldh1a1, Amy1, Angpt1, Apod, Aqp7, Bard1, BC026585, BC030499, Btnl10, Cab39l, Cacna2d4, Caprin2, Ccdc171, Cd101,
Cd300lg, Cd46, Cdc14b, Ceacam16, Cenpc1, Cfap91, Clcnka, Clmn, Cngb1, Col8a1, Ctdsp2-ps, Cyp4a31, Dapl1, Dcph1, Ddb2, Ddc, Ddi2, Dennd1b, Deup1, Dkk1, Dna2, Dnah14, Dnah7b, Dpysl2, Edn3,
Lbp, Eif4a-ps4, Elf5, Eno1b, Enpp2, Etnppl, Evc, F2rl1, Fam180a, Fam227a, Fam229b, Fcrl1, Fermt1, Flt3, Foxb1, Fut2, Fxyd3, Fyco1, Gabrr2, Gadl1, GM10038, GM10172, Gm10175, Gm10295, Gm12403,
Gm12669, Gm12879, Gm13288, Gm13341, Gm13517, Gm13690, Gm13722, Gm13835, Gm14326, Gm14393, Gm14434, Gm14914, Gm15066, Gm15185, Gm15446, Gm16072, Gm17195, Gm17906, Gm18829, Gm21596, Gm2244, Gm2308, Gm2423, Gm2541, GM28372,
Gm29394, Gm3755, Gm42791, Gm43720, Gm43743, Gm44503, Gm45015, Gm4962, Gm6030, Gm6092, Gm6136, Gm6397, Gm7416, Gm8956, Gm9521, GM9747, GM9985, Gpbp1l1, Gpr165, Grid2ip, H2ac8, H2bc26, H2bc6, H3c13, Hba-a1,
Hbb-bs, Hepacam2, Heyl, Hmgn2-ps, Hmx2, Hoxc9, Hsd11b1, Hsf2bp, I830077J02Rik, Igsf11, Il16, Il17re, Il18r1, Ints6l, Iqcc, Iqub, Kansl2-ps, Kcnj13, Klhl31, Krt35, Lao1, Lgr6, Lhx5, Lmx1b, Lurap1l,
Mab21l1, Mab21l2, Mcf2, Meis1, Mrgprc2-ps, Myo1h, Napepld, Narf, Ndufa3, Nmrk1, Nrk, Nvl, Oca2, Odad4, Onecut3, Ooep, Oprl1, Or52a24, Ovgp1, Pask, Pate9, Patj, Pax3, Pcdh20, Pirt,
Piwil1, Pla2g2d, Pla2g3, Plch1, Plin4, Pnpla3, Ppil6, Prlr, Proser3, Pxmp4, Pycr1, Pygl, Rabgap1, Rhox8, Rnpc3, Rpl30-ps9, Rpp40, Rps15a-ps5, Rps25-ps1, Rps3a1, Rtp1, Samd13, Sass6, Scd3, Scn10a,
Scube2, Semp2l1, Serinc4, Serpina3m, Sfxn4, Sgpp2, Slc18a2, Slc23a1, Slc6a5, Slc9a4, Slc9b2, Slitrk3, Slitrk6, Sostdc1, Spaca6, Spag16, Spink8, Srcap, Stag3, Steap2, Sult1a1, Sytl4, Tbx5, Tc2n, Tdrd5,
Tfap2b, Tia1, Timp4, Tmem150b, Tmem253, Trim59, Tspan18, Tspan32, Tspear, Tulp1, Uncx, Ush2a, Usp40, Usp54, Vmn1r-ps135, Vsx1, Vwc2l, Wdr72, Wdr89, Zcchc7, Zfhx4, Zfp260, Zfp418, Zfp488, Zkscan2

Study: GSE114652
